Organism: Homo sapiens
Source: Enrichr library LINCS L1000 Chem Pert
Set type: genes differentially expressed after treatment with a drug or compound
Resource: https://clue.io/

Up-regulated or higher (56):
AASS, ABCA4, ACAA2, ACVR1, ADH5, AKAP13, ANKRD26, AOX1, ARFGAP1, ARHGAP35, ASRGL1, BCAT2, BIRC2, C6orf62, CALHM2, CCDC30, CCL5, CDH6, CEP76, CFAP68, COPZ1, CPD, CYSLTR2, DBP, ECHDC2,
FBXO7, GAR1, GRN, GYS1, HLA-DRA, HSPG2, HTR3A, HTR5A, ITGA4, ITGB5, ITGB6, IVD, KRT31, KRT38, L1CAM, LOC100505650, NPEPL1, NPRL3, NR4A2, POU4F2, PPP1R14B, PRPF18, PTPN21, PWP1, REEP4,
RPA1, RREB1, SLC27A3, TBXA2R, VPS26C, ZNF10

Down-regulated or lower (19):
- ACRV1 (acrosomal vesicle protein 1)
- ADAMTS2 (ADAM metallopeptidase with thrombospondin type 1 motif 2)
- ANKRA2 (ankyrin repeat family A member 2)
- BATF (basic leucine zipper ATF-like transcription factor)
- BLVRA (biliverdin reductase A)
- BNC2 (basonuclin zinc finger protein 2)
- CIB2 (calcium and integrin binding family member 2)
- CPS1-IT1 (CPS1 intronic transcript 1)
- DNAI2 (dynein axonemal intermediate chain 2)
- DOCK6 (dedicator of cytokinesis 6)
- DSG2 (desmoglein 2)
- EPB41L1 (erythrocyte membrane protein band 4.1 like 1)
- ESR1 (estrogen receptor 1)
- FPGS (folylpolyglutamate synthase)
- GRTP1 (growth hormone regulated TBC protein 1)
- POLD4 (DNA polymerase delta 4, accessory subunit)
- RAD54L2 (RAD54 like 2)
- TP53BP1 (tumor protein p53 binding protein 1)
- WDR26 (WD repeat domain 26)

Set: CPC009 HA1E 6H-BRD-K38634661-10.0
